Organism: Homo sapiens
Source: Enrichr library LINCS L1000 Chem Pert
Set type: genes differentially expressed after treatment with a drug or compound
Resource: https://clue.io/

Up-regulated or higher (177):
ABCA3, ADAMTS1, ADH1B, ALDH2, ALDH5A1, ALDOA, AMFR, ANOS1, ANXA1, AOX1, AP2S1, AP3S1, ATF3, ATP5F1D, BAG1, BANK1, BBLN, BEX1, BLNK, BSG, CADM1, CCN2, CD47, CDH6, CKLF,
CLEC7A, CLIC2, CLIC4, CLU, COXFA4L2, CPVL, CRIM1, CTSC, CTSS, CXADR, CXCL10, CXCL9, CYBA, CYBB, CYP4B1, DDX17, DDX3Y, DNPH1, DSE, EGR1, EIF1AY, EIF5A, ENPP2, EPB41L3, EVL,
FAM162A, FBLN1, FCER1G, FHL1, FOLR1, FOSB, FRY, GAS6, GBP1, GDE1, GNB5, GNS, GPNMB, GPX3, GRN, GUCY1A1, GUCY1B1, GUK1, H1-2, HCAR3, HEXB, HLA-DMA, HLA-DPA1, HLA-DQA1, HLA-DQB1,
HSPB8, IDS, IFI30, IFITM1, IFITM2, IFITM3, IFT57, IGFBP3, IL1R1, IL2RG, ISCA1, ISYNA1, JUND, KCNJ2, KDM5D, KLF9, LAMP3, LOC339290, LOX, LSP1, LYN, MAGEA3, MAGEA6, MAN1A1, MAN2B1,
MAOA, MBOAT7, MDFIC, MET, MN1, MXI1, NPTX2, NQO2, NR4A2, NTS, NUCB1, PCBP2, PDK4, PDZK1, PLD3, POLR2I, PRKAR2B, PRR7, PSENEN, PSMB9, PSPH, PTGS1, R3HDM4, RAB11FIP1, RAI2,
RBP1, REEP5, RELN, RGS5, RHOQ, RNF130, RPL31, RPS4Y1, RSAD2, RTN1, SCARB2, SCD5, SDC2, SEL1L3, SELENBP1, SELENOP, SERPINA1, SERPINE1, SERPING1, SH3BGRL3, SH3GLB2, SHC1, SLC39A8, SLC6A8, SLIT2,
SNX10, SSR3, STC1, TBC1D9, TBC1D9B, TGFA, TGFB1, TKT, TMBIM6, TMEM14B, TMEM38B, TMEM47, TMSB15A, TMT1A, TNFSF10, TPGS2, TSPAN7, TUSC3, TXN, TYROBP, UBE2B, UQCRQ, WIF1, XAF1, ZDHHC4,
ZNF331, ZNF467

Down-regulated or lower (145):
CDK1, ELF5, MALL, SLC24A3, USP22, ZFP36L1, RIN2, CCNB2, SPRR3, GINS1, SEC23B, MARCKS, SOBP, ABCF3, CBR3, SLC38A2, OPN3, PCLAF, EPHA3, SLC2A10, SFN, RGS2, CEACAM5, CSNK2A1, IDH3B,
SPRY2, MKKS, DUSP6, PANK2, KRT6B, PHLDA2, HSPA8, CCNA2, SCRG1, YTHDF1, DUSP4, CX3CR1, UBE2C, TMPRSS4, MAVS, CHORDC1, S100A7, KRT15, CD164, TGFBR2, SYT17, TRIB3, HSPH1, TUBA4A, H2AX,
TIMM9, ADO, NUP62, WASHC4, CELF1, DKK1, PACSIN3, CALML5, SOX9, ESF1, SMC4, TCN1, GPSM2, PNP, PLK1, RAE1, TM4SF1, POU2AF1, FOSL1, HSD17B2, AKR1B10, KRT14, TSPYL5, KLK6, SNRPB2,
RFTN1, LTF, SOX4, MARCKSL1, RNMT, SPRR1A, RASSF2, PSD3, TACSTD2, PTPRA, CDC25B, BAG3, NOP56, CRK, USP1, APOBEC3B, PHLDA1, GPX2, MUC5B, PCNA, TMX4, TXLNA, ARMCX6, PLIN2, GDF15,
CDC20, ITPKB, CASP7, GARRE1, NSFL1C, TFAP2C, TYMS, MPRIP, BTG1, CDS2, TMEM97, MAL, MKI67, TFF1, ALDH3A1, GPATCH8, ARHGEF18, S100P, IDI1, USP7, YBX3, S100A9, SNX5, SNRPB, ATP1B1,
RNPS1, KRT7, DNAJB1, FERMT1, MLPH, TOB1, ACBD3, MKNK2, GABRP, PDE4B, BLCAP, NMI, ANO1, LDLR, SERPINB5, TNFRSF10B, RAN, PUF60, KRT81, TNPO1

Gene list: LJP008 PC3 24H-CGP-60474-3.33
